Gene list: BRD-K08799216_pelitinib_A375_24_h_3.33_um
Species: Homo sapiens
Database: Harmonizome dataset LINCS L1000 CMAP Signatures of Differentially Expressed Genes for Small Molecules
Set type: small molecule perturbation
Association: gene-small molecule associations by differential expression of gene following small molecule perturbation
Measurement: gene expression by L1000 assay

Increased expression (35):
1060P11.3, ASAH1, ATF3, CDKN1A, CLGN, ECM1, EGR1, EYA2, FAS, FOLR1, FTH1, GADD45A, GDF15, GPR143, H2BC12, HEPH, HMOX1, IARS2, IER5, MSLN, NDFIP1, NUPR1, PGF, QPRT, RABGAP1L,
RGCC, RPS27L, RSAD2, SERPINF1, SESN1, SLC7A8, SPP1, STAM, TSC22D3, TYRP1

Decreased expression (54):
AMIGO2, ANK3, AQP3, BEX3, CAMK2N1, CCNE2, CDC25B, CDK1, CDKN1C, CEMIP2, COL9A3, DES, ENC1, EPB41L4B, ERBB3, F3, FHL1, FLNA, GNG11, HEY1, IGFBP3, IGFBP5, JAG1, KCTD12, KRT18,
MGP, MT1X, MYH11, NES, NOP56, NRIP1, OBSL1, PLN, POSTN, RIN2, RRM2, S100A7, SERPINA3, SNAP25, SORBS1, SOX9, SPTBN1, SSBP2, SULF1, SYNM, TGFBR2, TGM2, TIAM1, TLR4, TNIK,
TOP2A, TPM2, UBE2C, WWTR1
